Up-regulated Genes In Cerebellum Of Dox Treated FRDAkd Vs WT Mice At 16 Wk GSE98790
Mus musculus, Enrichr library HDSigDB Mouse 2021

Study: GSE98790
Set type: gene signatures collected for Huntington's disease research
Resource: https://www.hdinhd.org/

Genes (16):
Aif1 Aldh1l1 Aloxe3 Cabp2 Casp1 Col23a1 Cyp7b1 Fxyd6 Ggact Mapk12 Olfml1 Rbm3 Rprml Slc38a5 Timmdc1 Unc13d
